28d LBT
Rattus norvegicus, Enrichr library TG GATES 2020

Set type: genes differentially expressed in rat or human cells and tissues after a compound
Resource: https://toxico.nibiohn.go.jp/english/

Genes (93):
- Abcg5 (ATP binding cassette subfamily G member 5)
- Abcg8 (ATP binding cassette subfamily G member 8)
- Abhd2 (abhydrolase domain containing 2, acylglycerol lipase)
- Acly (ATP citrate lyase)
- Acmsd (aminocarboxymuconate semialdehyde decarboxylase)
- Adam15 (ADAM metallopeptidase domain 15)
- Adh7 (alcohol dehydrogenase 7 (class IV), mu or sigma polypeptide)
- Adipor2 (adiponectin receptor 2)
- Alas2 (5'-aminolevulinate synthase 2)
- Aldh1b1 (aldehyde dehydrogenase 1 family, member B1)
- Aldh1l2 (aldehyde dehydrogenase 1 family, member L2)
- Ano7 (anoctamin 7)
- Apoa4 (apolipoprotein A4)
- Asb3 (ankyrin repeat and SOCS box-containing 3)
- Tat (tyrosine aminotransferase)
- Bmf (Bcl2 modifying factor)
- Cavin3 (caveolae associated protein 3)
- Ccnd1 (cyclin D1)
- Col6a3 (collagen type VI alpha 3 chain)
- Coro2a (coronin 2A)
- Cxcl9 (C-X-C motif chemokine ligand 9)
- Ddhd1 (DDHD domain containing 1)
- Dio1 (iodothyronine deiodinase 1)
- Dusp6 (dual specificity phosphatase 6)
- Eef1a2 (eukaryotic translation elongation factor 1 alpha 2)
- Elovl5 (ELOVL fatty acid elongase 5)
- Extl2 (exostosin-like glycosyltransferase 2)
- Fabp2 (fatty acid binding protein 2)
- Fabp5 (fatty acid binding protein 5)
- Fads1 (fatty acid desaturase 1)
- Fads2 (fatty acid desaturase 2)
- Fmo1 (flavin containing dimethylaniline monoxygenase 1)
- Fmo5 (flavin containing dimethylaniline monoxygenase 5)
- Fscn3 (fascin actin-bundling protein 3)
- Gas6 (growth arrest specific 6)
- Gjb2 (gap junction protein, beta 2)
- Glyatl2 (glycine-N-acyltransferase-like 2)
- Gpt (glutamic--pyruvic transaminase)
- Grtp1 (growth hormone regulated TBC protein 1)
- Gstm7 (glutathione S-transferase, mu 7)
- Hbb-b1 (hemoglobin, beta adult major chain)
- Hsdl2 (hydroxysteroid dehydrogenase like 2)
- Ifgga2l1 (interferon-gamma-inducible GTPase 2 like 1)
- Il33 (interleukin 33)
- Inhba (inhibin subunit beta A)
- Inhbc (inhibin subunit beta C)
- Kcnma1 (potassium calcium-activated channel subfamily M alpha 1)
- LOC100912167 (uncharacterized LOC100912167)
- LOC501038
- Lrrc61 (leucine rich repeat containing 61)
- Ltc4s (leukotriene C4 synthase)
- Me1 (malic enzyme 1)
- Mest (mesoderm specific transcript)
- Mgat4b (alpha-1,3-mannosyl-glycoprotein 4-beta-N-acetylglucosaminyltransferase B)
- Mt2 (metallothionein 2)
- Nectin2 (nectin cell adhesion molecule 2)
- Nrep (neuronal regeneration related protein)
- Obp3 (alpha-2u globulin PGCL4)
- Otub2 (OTU deubiquitinase, ubiquitin aldehyde binding 2)
- P4ha1 (prolyl 4-hydroxylase subunit alpha 1)
- Paqr9 (progestin and adipoQ receptor family member 9)
- Pdgfc (platelet derived growth factor C)
- Pdk4 (pyruvate dehydrogenase kinase 4)
- Pgpep1 (pyroglutamyl-peptidase I)
- Plxnb1 (plexin B1)
- Pnpla3 (patatin like domain 3, 1-acylglycerol-3-phosphate O-acyltransferase)
- Prkaca (protein kinase cAMP-activated catalytic subunit alpha)
- Psma7 (proteasome 20S subunit alpha 7)
- Ptprf (protein tyrosine phosphatase, receptor type, F)
- Racgap1 (Rac GTPase-activating protein 1)
- Raph1 (Ras association (RalGDS/AF-6) and pleckstrin homology domains 1)
- Rexo4 (RNA exonuclease 4)
- S100a10 (S100 calcium binding protein A10)
- Sav1 (salvador family WW domain containing protein 1)
- Scn1b (sodium voltage-gated channel beta subunit 1)
- Secisbp2l (SECIS binding protein 2-like)
- Slc1a2 (solute carrier family 1 member 2)
- Slc25a15 (solute carrier family 25 member 15)
- Slc25a25 (solute carrier family 25 member 25)
- Slc26a8 (solute carrier family 26 member 8)
- Slc46a1 (solute carrier family 46 member 1)
- Sparc (secreted protein acidic and cysteine rich)
- Stk40 (serine/threonine kinase 40)
- Synpo (synaptopodin)
- Tead1 (TEA domain transcription factor 1)
- Tfcp2 (transcription factor CP2)
- Tmed6 (transmembrane p24 trafficking protein 6)
- Tspan12 (tetraspanin 12)
- Ube2c (ubiquitin-conjugating enzyme E2C)
- Ugt2b34l1 (UDP glucuronosyltransferase 2 family, polypeptide B34 like 1)
- Ulk2 (unc-51 like autophagy activating kinase 2)
- Zdhhc2 (zDHHC palmitoyltransferase 2)
- Zscan20 (zinc finger and SCAN domain containing 20)
